CPC012 PC3 24H-t542500-10.0
Homo sapiens, Enrichr library LINCS L1000 Chem Pert

Set type: genes differentially expressed after treatment with a drug or compound
Resource: https://clue.io/

Up-regulated or higher (90):
ACOX1, ALDH1L1, ANGEL2, ARHGAP19, ARHGAP22, ARHGAP33, ARSD, ATXN2L, BCL7C, BRD3OS, BTN2A2, C11orf71, CA4, CASP1, CCDC59, CCND2, CLEC16A, DCAF11, DDX28, DEPTOR, DTNA, EGFR, FAM135A, FAM234B, FOXC2,
GABBR2, GCFC2, HAB1, HAVCR1, HUNK, HUS1, ID3, ID4, KDM4A, KIAA0509, KIF18B, KIRREL1, KLRC3, LAMP2, LAPTM5, LILRB3, LOC145678, LOX, LSM14A, LY75, MARS1, MIS18A, MRPL19, NPAS2, NPM1,
NPR2, NRP2, NRXN3, OGFRL1, PDLIM4, PKIG, PLEKHH3, POLR1HASP, PPP6R1, PRCP, PTPN6, PVR, RAD51C, RNF19B, RTN3, SYTL2, TADA3, TAF1D, TAF4, TCF3, TCOF1, TCP10L3, TFPI, TGM2, TPI1,
UBQLN2, ZNF329, ZNF407, ZNF839, ZNF84, ZNF93, ZNHIT1, ZNRF4, ZP2, ZPBP, ZRSR2, ZSCAN12, ZSCAN16, ZYX, ZZEF1

Down-regulated or lower (110):
SMC1A, ZNF451, LINC01558, CPNE6, ANKRD12, COASY, ATXN7L1, QTMAN, ACTR5, GRN, BNC2, LINC00574, IQGAP1, HESX1, GNPDA1, TCERG1, APBB2, AMACR, HIKESHI, AMIGO2, NUP133, GHRHR, TBP, EP300, MTFR1,
DDX19A, ARPP19, CALR, CLUL1, UBE2J1, SKIC2, CDV3, CTRB2, AQP1, IFNA2, STAT5B, VGLL4, DDR1, BHLHE40, GATA3, C2, NIPSNAP1, CENPS, DCK, ZNF862, CACNB1, ARF4, TMCO1, SKP1, GAST,
ARHGAP25, ARPC2, CENPM, ESRRA, TMEM230, COL19A1, CENPC, SLC25A16, SNHG20, CTSD, CCL18, CCL19, BTN3A1, ACSBG1, CENPE, AKR1C1, C1QB, COMT, BABAM2, APOBR, COL5A1, SOCS2, EMG1, SLC35F6, CIAO3,
ARFIP2, EVX1, GPR161, LINC01565, MISP, CD84, CACYBP, DSG2, FAM13A, ARL4C, AMZ2, GYS1, GFAP, C1QA, EML3, LSR, TFDP1, CAPNS1, RBM48, CD47, EPX, TSPAN6, IER3IP1, CALM1, BBLN,
NPRL2, EIF4EBP1, EEA1, SMIM8, CYP2D6, STX1A, IL4R, BICD2, FERMT2, CD63
